Set: CPC001 HA1E 6H-mdm2 inhibitor-10.0
Species: Homo sapiens
Database: Enrichr library LINCS L1000 Chem Pert
Set type: genes differentially expressed after treatment with a drug or compound
Resource: https://clue.io/

Up-regulated or higher (93):
- AASS (aminoadipate-semialdehyde synthase)
- ABAT (4-aminobutyrate aminotransferase)
- ABCA1 (ATP binding cassette subfamily A member 1)
- ADH5 (alcohol dehydrogenase 5 (class III), chi polypeptide)
- AHCYL2 (adenosylhomocysteinase like 2)
- AK2 (adenylate kinase 2)
- AKAP8L (A-kinase anchoring protein 8 like)
- ALDH3A1 (aldehyde dehydrogenase 3 family member A1)
- ALDOB (aldolase, fructose-bisphosphate B)
- AMT (aminomethyltransferase)
- AMZ2 (archaelysin family metallopeptidase 2)
- ANKRD12 (ankyrin repeat domain 12)
- AP2S1 (adaptor related protein complex 2 subunit sigma 1)
- APEH (acylaminoacyl-peptide hydrolase)
- ARG1 (arginase 1)
- ARHGAP28 (Rho GTPase activating protein 28)
- BNC2 (basonuclin zinc finger protein 2)
- BRCA2 (BRCA2 DNA repair associated)
- BSPRY (B-box and SPRY domain containing)
- CASKIN2 (CASK interacting protein 2)
- CCL25 (C-C motif chemokine ligand 25)
- CD81 (CD81 molecule)
- CDC14B (cell division cycle 14B)
- CDHR1 (cadherin related family member 1)
- CDK10 (cyclin dependent kinase 10)
- CEP76 (centrosomal protein 76)
- CGGBP1 (CGG triplet repeat binding protein 1)
- CLCNKB (chloride voltage-gated channel Kb)
- CLN3 (CLN3 lysosomal/endosomal transmembrane protein, battenin)
- CMAS (cytidine monophosphate N-acetylneuraminic acid synthetase)
- CPD (carboxypeptidase D)
- CRY2 (cryptochrome circadian regulator 2)
- CRYGB (crystallin gamma B)
- CRYGC (crystallin gamma C)
- CXCL11 (C-X-C motif chemokine ligand 11)
- CYP2W1 (cytochrome P450 family 2 subfamily W member 1)
- DICER1 (dicer 1, ribonuclease III)
- DSG2 (desmoglein 2)
- DTL (denticleless E3 ubiquitin protein ligase adapter)
- ECPAS (Ecm29 proteasome adaptor and scaffold)
- EDA (ectodysplasin A)
- ENPP1 (ectonucleotide pyrophosphatase/phosphodiesterase 1)
- EP300 (EP300 lysine acetyltransferase)
- ERGIC3 (ERGIC and golgi 3)
- ERLIN1 (ER lipid raft associated 1)
- ESR1 (estrogen receptor 1)
- FERMT2 (FERM domain containing kindlin 2)
- FGA (fibrinogen alpha chain)
- FN1 (fibronectin 1)
- FZD9 (frizzled class receptor 9)
- GAPDH (glyceraldehyde-3-phosphate dehydrogenase)
- GBE1 (1,4-alpha-glucan branching enzyme 1)
- GNG5 (G protein subunit gamma 5)
- HSP90B1 (heat shock protein 90 beta family member 1)
- HSPH1 (heat shock protein family H (Hsp110) member 1)
- IGHM (immunoglobulin heavy constant mu)
- IL12A (interleukin 12A)
- IL17RC (interleukin 17 receptor C)
- INVS (inversin)
- ITGA2B (integrin subunit alpha 2b)
- JMJD7 (jumonji domain containing 7)
- KCND2 (potassium voltage-gated channel subfamily D member 2)
- KCNQ1 (potassium voltage-gated channel subfamily Q member 1)
- KIAA0319L (KIAA0319 like)
- MAPRE3 (microtubule associated protein RP/EB family member 3)
- MELK (maternal embryonic leucine zipper kinase)
- MTHFD2 (methylenetetrahydrofolate dehydrogenase (NADP+ dependent) 2, methenyltetrahydrofolate cyclohydrolase)
- NKAPD1 (NKAP domain containing 1)
- NOX4 (NADPH oxidase 4)
- NR3C1 (nuclear receptor subfamily 3 group C member 1)
- NREP (neuronal regeneration related protein)
- NRG1 (neuregulin 1)
- PAX4 (paired box 4)
- PKP3 (plakophilin 3)
- PLCE1 (phospholipase C epsilon 1)
- PMAIP1 (phorbol-12-myristate-13-acetate-induced protein 1)
- PMEPA1 (prostate transmembrane protein, androgen induced 1)
- PMM2 (phosphomannomutase 2)
- PRPF18 (pre-mRNA processing factor 18)
- PTK2B (protein tyrosine kinase 2 beta)
- RETREG2 (reticulophagy regulator family member 2)
- RFC5 (replication factor C subunit 5)
- RNF34 (ring finger protein 34)
- RPAP1 (RNA polymerase II associated protein 1)
- SMARCD2 (SWI/SNF related BAF chromatin remodeling complex subunit D2)
- SMYD3 (SET and MYND domain containing 3)
- ST8SIA2 (ST8 alpha-N-acetyl-neuraminide alpha-2,8-sialyltransferase 2)
- SYNGR3 (synaptogyrin 3)
- TADA3 (transcriptional adaptor 3)
- TBC1D1 (TBC1 domain family member 1)
- UBE2C (ubiquitin conjugating enzyme E2 C)
- UTP25 (UTP25 small subunit processome component)
- ZNF586 (zinc finger protein 586)

Down-regulated or lower (28):
- ABCG1 (ATP binding cassette subfamily G member 1)
- AQP1 (aquaporin 1 (Colton blood group))
- ARID5B (AT-rich interaction domain 5B)
- ATP2A3 (ATPase sarcoplasmic/endoplasmic reticulum Ca2+ transporting 3)
- BID (BH3 interacting domain death agonist)
- BUB1 (BUB1 mitotic checkpoint serine/threonine kinase)
- CACNB1 (calcium voltage-gated channel auxiliary subunit beta 1)
- CARMIL1 (capping protein regulator and myosin 1 linker 1)
- CEP83 (centrosomal protein 83)
- DPH2 (diphthamide biosynthesis 2)
- DTNA (dystrobrevin alpha)
- EHD1 (EH domain containing 1)
- GHRHR (growth hormone releasing hormone receptor)
- GOLGA1 (golgin A1)
- GPATCH8 (G-patch domain containing 8)
- H2AC16 (H2A clustered histone 16)
- HAVCR1 (hepatitis A virus cellular receptor 1)
- NUP188 (nucleoporin 188)
- PPFIBP2 (PPFIB scaffold protein 2)
- PPIA (peptidylprolyl isomerase A)
- PPP2R3C (protein phosphatase 2 regulatory subunit B''gamma)
- PSMD9 (proteasome 26S subunit, non-ATPase 9)
- RECK (reversion inducing cysteine rich protein with kazal motifs)
- SPAG7 (sperm associated antigen 7)
- SYK (spleen associated tyrosine kinase)
- TMEM109 (transmembrane protein 109)
- TRMT5 (tRNA methyltransferase 5)
- XBP1 (X-box binding protein 1)
